azlocillin-2727
Homo sapiens, Harmonizome dataset CMAP Signatures of Differentially Expressed Genes for Small Molecules

Set type: small molecule perturbation
Association: gene-small molecule associations by differential expression of gene following small molecule perturbation
Measurement: gene expression by microarray

Increased expression (97):
- AADAC (arylacetamide deacetylase)
- ABCA2 (ATP binding cassette subfamily A member 2)
- ADORA1 (adenosine A1 receptor)
- AHCYL1 (adenosylhomocysteinase like 1)
- ALDH4A1 (aldehyde dehydrogenase 4 family member A1)
- APBB2 (amyloid beta precursor protein binding family B member 2)
- ATG12 (autophagy related 12)
- AURKA (aurora kinase A)
- BMP7 (bone morphogenetic protein 7)
- CCDC181 (coiled-coil domain containing 181)
- CCDC28B (coiled-coil domain containing 28B)
- CCL22 (C-C motif chemokine ligand 22)
- CCN3 (cellular communication network factor 3)
- CEACAM3 (CEA cell adhesion molecule 3)
- CEMP1 (cementum protein 1)
- COL13A1 (collagen type XIII alpha 1 chain)
- DAPK3 (death associated protein kinase 3)
- DBT (dihydrolipoamide branched chain transacylase E2)
- DICER1 (dicer 1, ribonuclease III)
- DLC1 (DLC1 Rho GTPase activating protein)
- DMPK (DM1 protein kinase)
- EDIL3 (EGF like and discoidin domains 3)
- ENTREP2 (endosomal transmembrane epsin interactor 2)
- F7 (coagulation factor VII)
- FADS3 (fatty acid desaturase 3)
- FBLN1 (fibulin 1)
- FGF16 (fibroblast growth factor 16)
- FGFR2 (fibroblast growth factor receptor 2)
- FMO5 (flavin containing dimethylaniline monoxygenase 5)
- GP6 (glycoprotein VI platelet)
- GPATCH4 (G-patch domain containing 4 (gene/pseudogene))
- GRHL2 (grainyhead like transcription factor 2)
- H2AC14 (H2A clustered histone 14)
- H6PD (hexose-6-phosphate dehydrogenase/glucose 1-dehydrogenase)
- HOXA10 (homeobox A10)
- HOXA3 (homeobox A3)
- HOXB7 (homeobox B7)
- HPCAL4 (hippocalcin like 4)
- ICAM1 (intercellular adhesion molecule 1)
- IFT74 (intraflagellar transport 74)
- IGHA1 (immunoglobulin heavy constant alpha 1)
- IGHG1 (immunoglobulin heavy constant gamma 1 (G1m marker))
- IGL (immunoglobulin lambda locus)
- IL1RAPL2 (interleukin 1 receptor accessory protein like 2)
- IRF4 (interferon regulatory factor 4)
- ISYNA1 (inositol-3-phosphate synthase 1)
- ITGA2B (integrin subunit alpha 2b)
- JHY (junctional cadherin complex regulator)
- KIF5A (kinesin family member 5A)
- KRT31 (keratin 31)
- KXD1 (KxDL motif containing 1)
- LMTK2 (lemur tail kinase 2)
- LY6G6C (lymphocyte antigen 6 family member G6C)
- MAGEA5P (MAGE family member A5, pseudogene)
- MAN1A2 (mannosidase alpha class 1A member 2)
- NADK (NAD kinase)
- NCR2 (natural cytotoxicity triggering receptor 2)
- NEBL (nebulette)
- NOS1 (nitric oxide synthase 1)
- NR4A1 (nuclear receptor subfamily 4 group A member 1)
- NR5A2 (nuclear receptor subfamily 5 group A member 2)
- NTRK2 (neurotrophic receptor tyrosine kinase 2)
- OSBPL7 (oxysterol binding protein like 7)
- PAX4 (paired box 4)
- PCDHB1 (protocadherin beta 1)
- PCSK2 (proprotein convertase subtilisin/kexin type 2)
- PDE1C (phosphodiesterase 1C)
- PEG10 (paternally expressed 10)
- PIP (prolactin induced protein)
- PKP1 (plakophilin 1)
- PLA2G2A (phospholipase A2 group IIA)
- PLCB1 (phospholipase C beta 1)
- POLH (DNA polymerase eta)
- PTCRA (pre T cell antigen receptor alpha)
- PTGER3 (prostaglandin E receptor 3)
- PTPRM (protein tyrosine phosphatase receptor type M)
- RIF1 (replication timing regulatory factor 1)
- SARM1 (sterile alpha and TIR motif containing 1)
- SERPINA10 (serpin family A member 10)
- SGCD (sarcoglycan delta)
- SLAMF1 (signaling lymphocytic activation molecule family member 1)
- SLC7A8 (solute carrier family 7 member 8)
- SOX15 (SRY-box transcription factor 15)
- SRD5A2 (steroid 5 alpha-reductase 2)
- STMN2 (stathmin 2)
- SULT1E1 (sulfotransferase family 1E member 1)
- SYNDIG1 (synapse differentiation inducing 1)
- TBX5 (T-box transcription factor 5)
- TEX13B (testis expressed 13B)
- TFDP3 (transcription factor Dp family member 3)
- TNFAIP1 (TNF alpha induced protein 1)
- TNFRSF10C (TNF receptor superfamily member 10c)
- UBE2B (ubiquitin conjugating enzyme E2 B)
- UTP14A (UTP14A small subunit processome component)
- XDH (xanthine dehydrogenase)
- ZNF780B (zinc finger protein 780B)
- ZNF816 (zinc finger protein 816)

Decreased expression (99):
ACADSB ACP6 ACYP2 AKTIP AMH BMERB1 BTBD8 CBX7 CCDC57 CCDC69 CCDC71 CDK20 CDR2L CHMP1A CHST7 CLIP2 CRYGC CRYL1 CSGALNACT1 CTDNEP1 CTSO DDN DNAL4 DTX2 EFNA3
EGR2 FER GNG4 GPATCH2L GPC3 GPR75 GPRIN2 HLA-DMB HNRNPA3P1 HOXC8 IMPDH1 KHDRBS3 KLK5 LGALS4 LOC257152 LPAR6 LSP1 LTBP3 LZTS3 MAB21L1 MAP3K1 MAP3K12 MEP1B MRTFB MTCP1
MVP MX2 MYOZ3 NKX3-2 NOD2 NOL10 NT5DC3 NTSR1 OTUD3 PAK1 PCDH12 PDE6H PDPR PLA2G12A PLD3 PLEKHF1 POLR1G POMZP3 PRSS53 RAB3D RAB3IL1 RAC3 RCAN3 RHBDD3 RHBDF2
RRAGB RTL8A SCUBE3 SERGEF SGPP1 SHPK SIRT6 SLC35E3 SLC6A20 SPAG4 SV2A TBL1Y TEAD3 TMC5 TMEM254 TNFSF9 TNRC6B TUBB2A VPS50 XAB2 ZBTB6 ZFAND3 ZNF276 ZNF778
